A-VN-1203-2004(H5N1)_Day7-10^3pfu_22074594_GSE33263
Homo sapiens, Harmonizome dataset GEO Signatures of Differentially Expressed Genes for Viral Infections

Study: GSE33263
Link: http://www.ncbi.nlm.nih.gov/geo/query/acc.cgi?acc=GSE33263
Set type: virus perturbation
Association: gene-virus associations by differential expression of gene following viral infection
Measurement: gene expression by microarray

Increased expression (300):
TMEM14B, NEB, MPG, FBLL1, AUP1, ZNF543, ASNS, VCX2, STATH, LOC100507388, PI4KA, CDV3, ATF2, RHOJ, CCT8, ARHGEF40, GDAP1, PARVG, PRKCQ, ZNF70, PRG3, GSS, MED12, GALNT9, FLJ25715,
ADAM32, LRRC8A, DDA1, GHSR, SMG7, PIGR, RHEB, IFITM2, PRKAR2A, C19orf47, ZNF506, SPOCD1, LOXL1, CNNM4, ABCB7, NRAS, TIMP4, HVCN1, UPK3BL1, CD80, RP1L1, INSL6, CIMIP5, NEDD4L, HROB,
AREG, NCAN, AEN, PATL1, NAV1, SAMD15, MYCBP, ARAP1, IQUB, MFGE8, CLASRP, PDPR, SPATA20, PTPRN2, CNNM1, UBE2S, ZNF616, ACAA1, NSG1, SNAI3, ACSL1, WNT7A, VPS13D, PMF1, HAPLN1,
CCDC148-AS1, LHX2, TESK2, CPSF4, PLOD2, LOX, RTTN, KL, MIDEAS, P4HA2, ADAMTS9, PLPP4, MAP2K6, RILPL2, LOC644656, PCGF2, DPF3, CYP11B2, CUTC, KALRN, SLC35B3, EPB41L5, ZNF496, NPTX2, LINC00328,
SDK2, CSPG4P1Y, SERPINA3, CYB5D1, KLF2, RPH3AL, ELOVL6, RFC1, SLFN12L, RIPOR3, MEX3D, CNDP2, BCLAF3, MAGEB2, MDH1B, DDX52, TTC21A, IMPG2, FOXC1, MT1H, H2BC11, SCAF11, VCPIP1, PIM1, SLC16A14,
LSM6, SGCD, GFPT2, TMEFF2, UBL4B, FAM131C, USP46, RAMP1, SLC66A1LP, ACOD1, CCDC141, PROM2, CD28, GRID1, FLJ11292, PPP1R21, NRF1, CYP1A2, OR7G2, PRPF38A, CIAO2A, OR2B6, CENPW, NPM3, LINC00115,
ZNF599, TMEM60, CRNN, NR2F6, TNFRSF10A, SLC49A4, DPP6, NKTR, HES1, ZFP64, TACSTD2, BCAR1, MYO15A, PLD2, RCBTB1, NCOR2, CPLANE2, SLC29A4, TMEM25, GRSF1, PRPF4, FSCB, MARCKSL1, PRDM10, C3,
GSTM2P1, ODF4, PLEKHB2, GC, STXBP5L, RCAN1, DNAJB4, HOMEZ, ZDHHC4, CXCL17, TPR, GNG12, AGRP, NOX3, HACL2, EVPL, H2BC4, ADAM7, GRID2, RBM17, LOC284561, ABCC3, BBS7, SNX15, KCNIP2,
KCNK7, MRPL27, SLC25A22, KRT28, RECQL5, IMP4, MTMR9, TCN1, GTSF1L, DKFZP547J0410, HLA-DRB3, SLC36A1, KCNN2, FGF23, GRK1, NFU1, GPR34, RAP2A, GALR3, KCTD9, SOAT2, RBP4, CSDC2, GP1BB, LOC440934,
CDK5R2, RBM12, DUSP12, FAM114A2, ENTPD7, ZNF181, ETDB, SMPD1, ZFAND3, AFF4, KIF11, CHAF1B, HGSNAT, ALOX5, PYY, ATP5MC3, MTA3, PPM1M, TMEM179B, TXNL1, NFIB, IGKC, STEAP4, NRDE2, NSUN3,
MYO1G, MYO6, S100A10, PFKFB4, ELOB, APOD, RSAD2, PLPP5, GTSE1, TCTN3, ZNF436, INPP5J, RBMS1, LINC00216, PAX1, EMD, RPS16, LHB, NCAM2, LAMA4, USP40, SSX2, DNAJC6, TMEM234, PCID2,
CADM4, EIF4G1, TRMT1, KPNA7, G6PC3, ZNF687, NOX4, SNRPE, MAPK7, YARS2, SBF2, HAMP, DAB2, FBLN5, SCUBE3, CHPF, SCN9A, KBTBD2, CFAP36, PARM1, MAGEA6, SLC17A3, LMF1, HAS1, BDKRB2

Decreased expression (300):
LOC100653086, SEZ6L, GCFC2, NOL9, PCDH15, ATP12A, RPL18, ITGAD, PIGX, ZDHHC24, PGM2L1, HOXC4, DBX2, MTRR, DNM1P35, NABP2, BNIP3L, TRHR, WNT2B, SEMA3A, SLC5A3, MMAB, VDAC1, TP53INP1, RHNO1,
SNHG32, SCN3A, ZC3HAV1L, DDX31, IPO11, DHX30, SEMA6C, THRA, NKAIN1, IGSF23, TBC1D30, MCOLN3, CNTD1, C12orf43, PCDHGC5, RAB40C, TMEM179, ZNF432, SEMA6B, ZSCAN10, BARX1, ZFC3H1, ADCYAP1R1, GPRC5A, H2BC3,
MAP7D2, TRIM45, SNX30, CCDC34, TIMM21, GIPR, DNASE2, NIF3L1, NPBWR2, TMED4, TMEM160, MLIP, BPIFB2, RAB44, TUBA1C, TCHP, PPP3CA, EFHD2, NKX6-2, ADGRG2, SNX16, SRSF12, FLJ25694, RASGRP3, LYZL4,
LOC400620, ZNF695, LOC100128361, DCXR, MRPL24, MTBP, FOXP2, DCUN1D5, RCN1, OR7C2, PANX2, SDCCAG8, WTAPP1, NQO2, LOC100132790, DPEP2, MRPS6, MBD6, GIPC1, DRD2, KLHL21, TARS3, GUCA2B, NKRF, MAGEB3,
WDSUB1, TFB2M, PHACTR2, TDRD12, ARHGAP20, EML3, GNA11, VIL1, DYNLRB2, CORO1C, MACF1, PUM1, CDC37, FUCA2, APCDD1, COQ3, POLR2E, RBBP8, EXD2, OLIG2, POM121L9P, H4C2, ALPG, OXNAD1, GJA1,
DCAF17, LZIC, WASHC4, GNAO1-AS1, LRP6, CHORDC1, MAGEA3, NXT2, NLRP1, SMA4, NEO1, WNT3, SYTL5, MAN1A1, ADAMTSL3, SYNE2, REPIN1, ACBD3, COL6A5, CFAP126, DOLK, RNASEH2A, TMEM26, DUSP22, CLTRN,
PIM3, PAQR3, MTNAP1, MAJIN, SLC45A2, OR3A1, HSD3B2, SARM1, B3GNT8, IRAK4, ISL2, CORIN, RAB37, SFT2D3, PHKG1, UBQLN3, GDF3, SLC3A2, VSTM2A, AMMECR1L, KDR, PRPF18, VPS13A, BOLA2B, MPHOSPH10,
CFAP210, GNPTAB, MCPH1, TRIP6, IGHG1, FIGN, TRAF1, FGD1, FOLH1, IL22RA1, ROMO1, RTKN2, SLC12A4, SLC6A9, MUC4, LIN7A, MESP1, FBP1, EFEMP1, RAB39A, MDP1, DAZAP1, NKX1-2, B3GALT2, TRIM52,
KLHL10, EPS8L3, RAB1B, RAP2C, LXN, MARS1, ANXA6, SOS1, OR7A5, TMEM51, FAM181B, THUMPD3, DNAJC10, CEACAM6, ACTG1, IGBP1, EMX2OS, CDKN1C, VWA1, MATN4, TYSND1, OTC, OVCA2, CHIC1, CACNA1I,
CTXN1, TASP1, SLX9, MUC15, LOC643201, NMBR, FRMPD1, RPL35A, SFTPA1, DYNLT5, PRSS53, NTPCR, EHBP1, SAMD4B, CCNG2, MTMR11, MAP2K4, ANKRA2, ADGRE2, FAM20A, MAFB, TRAM1, CSNK1G1, BTG4, PATL2,
ACYP2, RHOC, ATP5F1C, SUPT6H, ACOT13, TMEM191B, LOC100129361, PIGK, ANKH, PCK2, MCCC1, ME2, GTF3C1, IL1R1, SDC2, FBXO10, ERP44, CYP4V2, PSMB1, PDGFB, MAST1, ID4, KLHL8, CXCR2, PPARA,
EIF2S2, THEM5, MRPL13, TLL1, PLAAT4, KNDC1, LDB1, WNT16, PTPRM, ZMPSTE24, DYM, EIF2B2, CDH18, AZGP1, ZNF519, TAAR1, VSTM2B, IQGAP1, BCO2, STRA13, PWWP2A, RUSC2, COMMD10, HDAC5, DNMT3L
